Gene list: YAP1
Species: Homo sapiens
Database: Harmonizome dataset CM4AI KOLF21J CRISPRi Gene Perturbation Atlas
Description: Yes-associated protein 1. This gene encodes a downstream nuclear effector of the Hippo signaling pathway which is involved in development, growth, repair, and homeostasis. This gene is known to play a role in the development and progression of multiple cancers as a transcriptional regulator of this signaling pathway and may function as a potential target for cancer treatment. Alternative splicing results in multiple transcript variants encoding different isoforms. [provided by RefSeq, Aug 2013] (NCBI Entrez Gene Database, 10413)
Set type: gene perturbation
Association: gene-gene perturbation associations by differential expression of gene A following perturbation of gene B
Measurement: gene expression by RNA-seq

Increased expression (299):
CCDC116, IL5RA, PDZD9, PDZD7, SH2D6, TMEM191B, MTTP, GFAP, MSC, BATF, OPRL1, SFXN3, C19orf67, TAL1, CRISP1, ERN2, CASP4, TMPRSS11F, UPK3A, CD274, JOSD2, TXLNB, NKAPL, EQTN, MS4A4E,
SACK1A, SERPINA11, PRR23C, CD19, NXPH4, TNIP3, KCNRG, ABCA4, SPAG8, KIAA1755, SLC10A5, DGKQ, FGF5, SMCO1, CHTF8, PRG2, WNK4, DBH, NLRP7, KIF12, SPON2, NMUR2, HMX3, SLC39A5, ADAMTSL5,
GADL1, ARRDC2, ADAT3, SPINK13, LRRC66, PTK6, BMP3, BMP5, SULT6B1, MYO1A, MRC1, VWC2L, SPMAP2L, MYH8, PLN, DUSP9, RSPH4A, PROZ, FOXC2, GC, RASD1, PCP4L1, IMPG1, PRDM7, ROPN1,
SAMD10, YPEL4, YPEL3, TBXT, SPATA31F3, DNAAF19, LY6S-AS1, MAP3K4-AS1, H3-7, UBE2L5, CBY2, TAFA1, MPIG6B, VXN, CIROP, JAML, PTGR3, OPN4, OPN5, APC2, RHOXF2, OAS3, CAPN11, FOXD1, RAB44,
IZUMO4, DNAI2, ISM2, SMPDL3A, FAM153A, RNF151, C7orf78, ITK, AMBP, C3orf80, C9, BARX1, CACNG2, CCR3, TMEM179, NPFF, SLC12A3, C1QTNF1, SH3TC2, REC114, MSX1, NR1I2, LIX1, GPR75, PRCD,
PRSS54, CFB, IGF1, PCDHGB6, TFAP2A, EBF3, P2RX6, TMEM132D, SEMG1, NRIP2, GRIN1, TTBK1, DCAF12L1, IL12B, TF, SCGB1A1, ITGB3, ZMYND15, EPHA10, SMYD1, COL11A2, PLA2G4E, CHRNA9, TEX19, SPANXN4,
C11orf96, HHLA2, CRYBB3, CXCR6, HSPA1L, C16orf78, KLF1, SLC6A17, MKRN3, CAMK2B, BTNL3, TAF7L, OR56A3, RUMY3, DNAH12, KCTD21, DYDC1, TRIM50, LCNL1, GPR12, GRK7, APOC2, BPIFB1, AGAP2, NKX6-2,
ADAM21, ADM5, ANXA8, LAMP3, KCNJ10, SEL1L2, RNF222, PIK3C2G, LAMB4, PTCRA, TGM1, FRMPD2, RIBC1, ALLC, C10orf90, SHOX, MYH7B, MSLN, TM4SF19, MMP19, UBXN10, CACNA2D4, CFP, TMIGD3, ECM1,
AGR3, TPTE2, IL17B, IL17D, ACKR1, ADRA2B, SP100, LGALS9B, C17orf78, CNGB1, GCSAML, NUTM2G, ANPEP, PRSS57, LIN7B, ATP5MC1, MAPKAPK2, CCDC60, FERMT3, H2AC21, ARSL, SEMA7A, TMEM51, SKIC3, STIP1,
RBM48, ZNF700, DDX25, P3H4, C1orf159, PAIP1, CFL1, FGFRL1, ELMO3, PLA2G4A, LCAT, RPS15A, CASP8, HCST, MMD, UBAP1, TRABD, RBM38, DZIP3, RO60, MNS1, UBAC2, MTCH2, GPX3, ANKAR,
GLE1, SHISAL2A, TMEM171, BGLAP, FBXW8, APEX1, NALCN, STOML2, B9D2, TBKBP1, PCDHGA6, TMEM74B, WDR81, CNBD2, ERMAP, CD164, USP24, PIM2, HLA-DOA, PTPN6, DSN1, NETO2, PTMS, INTS1, DCTPP1,
KIF5A, PPIA, PCDH10, CRTC1, ALG1, POLI, CEP43, TEP1, EP400, ATAD2, PDE4B, PALM2AKAP2, EIF3K, RDH13, TYSND1, CDC42BPB, EIF2B3, CARD8, FDFT1, GLMN, SETX, HEY2, NAA25, TNIP1

Decreased expression (117):
- TRIM69 (tripartite motif containing 69)
- P4HA3 (prolyl 4-hydroxylase subunit alpha 3)
- CGREF1 (cell growth regulator with EF-hand domain 1)
- NT5C2 (5'-nucleotidase, cytosolic II)
- ANKDD1B (ankyrin repeat and death domain containing 1B)
- ASB7 (ankyrin repeat and SOCS box containing 7)
- SLC35F6 (solute carrier family 35 member F6)
- INPP5B (inositol polyphosphate-5-phosphatase B)
- BCL3 (BCL3 transcription coactivator)
- ZNF784 (zinc finger protein 784)
- TMEM102 (transmembrane protein 102)
- CA12 (carbonic anhydrase 12)
- CYB561D1 (cytochrome b561 family member D1)
- KDSR (3-ketodihydrosphingosine reductase)
- DNMBP (dynamin binding protein)
- PRSS51 (serine protease 51)
- NPAS2 (neuronal PAS domain protein 2)
- ZMYND12 (zinc finger MYND-type containing 12)
- ADAMTSL2 (ADAMTS like 2)
- CR1 (complement C3b/C4b receptor 1 (Knops blood group))
- AMIGO1 (adhesion molecule with Ig like domain 1)
- MRAP (melanocortin 2 receptor accessory protein)
- PSD4 (pleckstrin and Sec7 domain containing 4)
- SCT (secretin)
- SERPINB8 (serpin family B member 8)
- TCF24 (transcription factor 24)
- GIPR (gastric inhibitory polypeptide receptor)
- TRMO (tRNA methyltransferase O)
- FAM167B (family with sequence similarity 167 member B)
- COL6A6 (collagen type VI alpha 6 chain)
- STUM (stum, mechanosensory transduction mediator homolog)
- ZFP92 (ZFP92 zinc finger protein)
- FAM43A (family with sequence similarity 43 member A)
- SERTAD4 (SERTA domain containing 4)
- C8orf76 (chromosome 8 open reading frame 76)
- ZZZ3 (zinc finger ZZ-type containing 3)
- TMEM158 (transmembrane protein 158)
- AP1G2 (adaptor related protein complex 1 subunit gamma 2)
- LZTS1 (leucine zipper tumor suppressor 1)
- HAAO (3-hydroxyanthranilate 3,4-dioxygenase)
- ARID4B (AT-rich interaction domain 4B)
- RBP1 (retinol binding protein 1)
- SP2 (Sp2 transcription factor)
- BNIP3 (BCL2 interacting protein 3)
- RANBP10 (RAN binding protein 10)
- ZBTB32 (zinc finger and BTB domain containing 32)
- DEK (DEK proto-oncogene)
- INAFM2 (InaF motif containing 2)
- TAF4 (TATA-box binding protein associated factor 4)
- CIPC (CLOCK interacting pacemaker)
- CCDC81 (coiled-coil domain containing 81)
- BAIAP2L2 (BAR/IMD domain containing adaptor protein 2 like 2)
- KIF25 (kinesin family member 25)
- QRFPR (pyroglutamylated RFamide peptide receptor)
- TFF3 (trefoil factor 3)
- BCL6 (BCL6 transcription repressor)
- PCGF1 (polycomb group ring finger 1)
- CFAP69 (cilia and flagella associated protein 69)
- FAF1 (Fas associated factor 1)
- SMYD5 (SMYD family member 5)
- SLC2A12 (solute carrier family 2 member 12)
- NOTCH2NLC (notch 2 N-terminal like C)
- ID2 (inhibitor of DNA binding 2)
- TPM1 (tropomyosin 1)
- BTBD3 (BTB domain containing 3)
- PKD1L2 (polycystin 1 like 2 (gene/pseudogene))
- YJEFN3 (YjeF N-terminal domain containing 3)
- RBKS (ribokinase)
- TRIM56 (tripartite motif containing 56)
- ZNF219 (zinc finger protein 219)
- SLC38A10 (solute carrier family 38 member 10)
- RELL1 (RELT like 1)
- VPS13B (vacuolar protein sorting 13 homolog B)
- UTRN (utrophin)
- LSM14B (LSM family member 14B)
- SMARCB1 (SWI/SNF related BAF chromatin remodeling complex subunit B1)
- CD109 (CD109 molecule)
- RNF41 (ring finger protein 41)
- SSBP3 (single stranded DNA binding protein 3)
- C19orf81 (chromosome 19 open reading frame 81)
- RREB1 (ras responsive element binding protein 1)
- RNF166 (ring finger protein 166)
- JMJD1C (jumonji domain containing 1C)
- APOLD1 (apolipoprotein L domain containing 1)
- AGAP1 (ArfGAP with GTPase domain, ankyrin repeat and PH domain 1)
- GRHL2 (grainyhead like transcription factor 2)
- ARF5 (ARF GTPase 5)
- ITPR3 (inositol 1,4,5-trisphosphate receptor type 3)
- ZBTB8B (zinc finger and BTB domain containing 8B)
- SLC18B1 (solute carrier family 18 member B1)
- SYT14 (synaptotagmin 14)
- CARS1 (cysteinyl-tRNA synthetase 1)
- RAB20 (RAB20, member RAS oncogene family)
- KDM5C (lysine demethylase 5C)
- ERAP1 (endoplasmic reticulum aminopeptidase 1)
- UVSSA (UV stimulated scaffold protein A)
- LDLR (low density lipoprotein receptor)
- PPP2R5E (protein phosphatase 2 regulatory subunit B'epsilon)
- CCN1 (cellular communication network factor 1)
- DLC1 (DLC1 Rho GTPase activating protein)
- C15orf40 (chromosome 15 open reading frame 40)
- GLDC (glycine decarboxylase)
- MALL (mal, T cell differentiation protein like)
- TGFBRAP1 (transforming growth factor beta receptor associated protein 1)
- TIMM10 (translocase of inner mitochondrial membrane 10)
- NEBL (nebulette)
- BICD2 (BICD cargo adaptor 2)
- ZNF514 (zinc finger protein 514)
- DIAPH2 (diaphanous related formin 2)
- ARAP1 (ArfGAP with RhoGAP domain, ankyrin repeat and PH domain 1)
- ZNF280B (zinc finger protein 280B)
- DDRGK1 (DDRGK domain containing 1)
- SOX7 (SRY-box transcription factor 7)
- AMY2B (amylase alpha 2B)
- RNF114 (ring finger protein 114)
- ADCY5 (adenylate cyclase 5)
- ANXA3 (annexin A3)
